Organism: Homo sapiens
Source: Harmonizome dataset LINCS L1000 CMAP Chemical Perturbation Consensus Signatures
Set type: small molecule perturbation
Association: gene-small molecule associations by differential expression of gene following small molecule perturbation
Measurement: gene expression by L1000 assay

Increased expression (251):
NEDD9, DEPP1, RPL32, IL18R1, PECR, RPS10, RPIA, IL21R, MTRF1, MEF2A, P2RX4, NDRG4, IL33R, RPL37A, TM7SF2, MICA, DBH, PAPSS2, EPAS1, ANO10, SLC39A8, CHN1, TNFAIP3, RAPGEF5, EBI3,
FOXN3, MYCT1, SYT1, TBX10, ICAM1, TMEM140, TH, NAA16, GPC4, CBR3, FYCO1, RELB, SAP30L, MCUR1, TBC1D17, HABP4, RPS18, PTPRS, ZMYM5, MIPEP, ATF7IP2, MTUS1, POU3F1, RRAS, SPSB1,
HOXA5, KIF23, TRAF1, RNASET2, MARCHF6, MAST4, SERPINB9, MARCHF2, IFI27, OPTN, PHF11, RND1, GFOD1, MBNL2, COPG1, ASAP2, HLA-E, EHD4, TOMM20, ARID4B, WIPI1, ADAMTS8, ACSS3, MINDY2, NRCAM,
DDN, NR4A3, EIF5B, BMP6, MAN2B2, HERC1, ITPKC, SACK1E, ITSN2, EMP2, ATP1A3, NFKB2, ARHGEF3, FRMD4A, KANK3, HIVEP2, WBP4, ISCU, USP9X, CST6, SACS, KLK14, SAP18, PDZD2, ASXL1,
CYTH2, CHRNA3, TMEM160, DBNDD1, BIRC3, GSN, PREP, GUK1, GJC1, GPER1, SLC6A4, IFI44L, UBE3B, MREG, LAMP2, SERTAD3, CHD1, TLE3, EFR3A, SV2C, TM2D3, ALAD, PPP6C, CCNJ, PLD1,
NEFM, BBLN, ZNF304, GRAP, CAPN9, RPL31, RAB4B, SNX11, ADIPOR1, SCARB1, MOAP1, RPL28, AGER, ANK3, TNFSF4, VAMP5, UBAP2, RPL23A, TCF15, THEMIS2, ZNF211, MAPK13, POLR1D, IFI6, CDR2,
FMO5, MRPS31, IZUMO4, CHPF, NTRK1, ELL2, PHOX2B, EDN1, HMBOX1, NR2C1, RFX5, ZMAT3, HECA, IFI44, VWA8, CDKN2B, MCC, EPB41L4A, UROS, PKIA, NCBP1, ALDH3B2, PLEKHA1, RPS27, ZFYVE21,
ACVR1B, IDS, HJURP, DDC, GPR137B, IRGQ, KITLG, CARMIL1, SMU1, IARS1, FDPS, B3GNT2, RUNDC3B, THRAP3, BPHL, ACSF2, NFE2L1, LSS, NQO2, TRIM37, RENBP, BOK, CUL3, USP4, WDR48,
ABHD6, CYP27A1, IFIH1, CAMLG, DAG1, CDCA4, MAP3K13, ISG15, ASCC3, E2F8, LRRFIP2, HAND2, GFRA3, APOE, NHS, PCSK5, EMX2, ITPR2, PLEKHF2, LDLR, IL2RG, CDSN, ST6GALNAC4, TACC1, RFTN1,
HLA-A, ZNF428, PANX1, TPPP, ATXN3, SCCPDH, HS1BP3, SLC18A2, WNT11, BDH2, NUP58, CCL22, PRKAA1, PPP2CA, SLC17A5, POM121, GAP43, MTERF3, SLC68A1, CEMIP2, DHRS7, CTPS2, SELE, DNASE2, DYNLT3,
ACSL3

Decreased expression (275):
IFNA4, IFNA10, SERPINB5, ZNF287, FAM13C, WNT2B, IFNA21, FCAR, LPA, ZFP37, SEMG1, FPR2, NLRP3, ADAM5, DRD5, IFNA7, CCDC177, DPY19L2P2, SMCHD1, NIT1, TMEM248, POTEKP, ZKSCAN7, MAGEF1, ASPH,
MSL1, IFNA16, KDM8, OPCML, SH3GL2, KCND3, MRGBP, TYMS, TNFRSF1A, SEMG2, LOC155060, RRM1, KIAA0319, PPEF2, TLR8, SPATA31F2P, KCNB1, MAGEA8, USP22, ADRA1D, SELPLG, CFD, TOE1, CRISP1, SLC20A2,
SPRR1B, ANP32A, IFT70A, CYP4F3, NDUFB2-AS1, LRRC14, GRM6, SRPK2, BMERB1, B3GAT1, ZNF280A, GPX2, ZNF492, OLIG2, HBB, EIPR1, IFNA1, KRIT1, PIK3C2G, IFNA14, PFN2, ZNF692, TPM1, RFPL3, ADAMTS6,
FXYD6, KCNN2, TLE2, UMPS, RANBP1, KCNJ16, GLRB, ZNF282, MMP27, CACNA1A, LDLRAD4, ITGAX, KCNH6, PDE6H, BCAN, PTPN18, COPZ1, NLGN4Y, RFPL2, B4GALNT1, CSN1S1, PHKB, ST8SIA1, NAA50, ZNF835,
CTDSP1, NSUN7, MTMR7, MYH11, ZNF280D, ZNF507, ITPR1, PHLDA1, DDX3Y, NFYC, KRTAP9-9, KCNJ10, NEK11, CTDNEP1, EPPIN, LDHB, GGA3, SLITRK2, ELSPBP1, TAS2R14, USP9Y, FGF7, PPM1F, ZNF74, POLD2,
CA1, UBE2E3, FADD, ACIN1, DGKB, CCDC144A, FASTK, CFL1, DESI1, ZBED5, PLCXD1, ERBB4, TGIF1, ENOSF1, INPP1, ADAMTS20, TNC, ZNF783, CBLN1, RALYL, PUF60, CYLC1, PSMB2, CFAP69, CUL5,
BRS3, H2AX, PLIN1, TSHR, CRB1, INA, PRR16, ZFY, CACNA1G, KRT24, FLII, PEX12, TLL1, COL3A1, SNU13, NXF2, TSPOAP1, DPAGT1, UBE2I, PRR13, ECM2, AZF1, TRPA1, SRRM1, NR0B1,
VENTX, TAT, CDC7, GPX5, NEU3, ANXA1, SLC5A7, OR6A2, GSE1, DLK2, TCF20, PDS5B, RPE65, NME1, CACNA1C, SETBP1, NDRG3, LPAR2, MEFV, RPGRIP1, TCEAL2, NKX2-2, CYP2C19, ANO1, GAPDHS,
RIC3, OR5I1, ADCYAP1, CUL1, CALCB, OLFM4, TTC4, CACNG5, IFT46, GFRA4, ASIC1, ACVR2B-AS1, GPATCH4, CRMP1, ZNF107, GMEB2, ELK4, COLEC10, ZC4H2, LRRC40, FAM204A, KRT13, SPDL1, IL17A, CDKN1B,
TP63, ZNF816, ACTG2, CPN1, BICC1, STAMBP, PAQR4, BRD3OS, KIR2DS4, DLGAP1, TMEM186, BRINP1, MARCHF1, NELFCD, BASP1, CLEC4E, PPP1R17, ACTR3B, TLR5, IGFBP4, ZPBP, TMPRSS11E, DNAL4, AKAP10, PLPPR1,
NAA11, ZNF43, PRRX1, GTPBP10, PRDM5, RFC4, ANAPC13, TMX1, SFI1, KCND1, PHF14, CLCA4, PSMB3, DCLK2, HTR2A, SIM2, IL1RN, MATCAP2, KLF2, USH2A, PKM, TDRD12, SOCS6, CEP72, DGS2

Gene list: BRD-K07160568
